Snon Cerebellar Granule Precursors GSE120278 1
Mus musculus, Enrichr library RNAseq Automatic GEO Signatures Mouse

Study: GSE120278
Set type: genes differentially expressed between conditions of a GEO RNA-seq study

Up-regulated or higher (250):
1810049J17Rik 2610005L07Rik 2810459M11Rik 3110040N11Rik Abca3 Abca9 Acaa2 Adam12 Adck2 Adcy6 Adcyap1r1 Aldh4a1 Alg1 Alkbh3 Alox5ap Alx4 Ambra1 Ankrd50 Ap2m1-ps Apeh Arfgap2 Arhgap27 Atcay Atic Babam1
Brinp2 Btaf1 Capn5 Cbarp Ccdc88c Cdc42ep2 Cdk10 Cdpf1 Cep85l Cerk Chpf Chpf2 Cited1 Cmtm7 Col4a2 Coxfa4l2 Crkl Cryab Ctdsp2 Cyp2r1 Dbndd2 Dcxr Dedd Dgcr8 Dgkd
Dnajc18 Dock6 Dstyk Dusp4 Duxbl1 Elac2 Eml2 Entpd1 Epcam Ephb4 Ephx1 Epor Eps8l3 Faxc Fbxo31 Fer1l5 Fhod3 Fkbp9 Fosl1 Fras1 FUT10 Fzd2 Gabarapl1 Gabra3 Gal3st4
Gfus Gm10232 Gm10273 GM10717 Gm13047 Gm13529 Gm13597 Gm13772 Gm15452 Gm15542 GM17555 Gm1818 GM21962 Gm21992 Gm2237 Gm266 Gm3756 GM42742 Gm5113 Gm6206 Gm6863 Gm7290 Gm9726 Grk2 H3c7
Hgsnat Hpcal1 Hspbp1 Ikbkg Ipmk Irf1 Irgm1 Itga3 Katnal2 Kcnab2 Lancl1 Ldah Lhx9 Lingo3 Lrrfip2 Fez1 Maf1 Man2a2 Maob Map3k13 Map3k14 Marchf2 Mbd1 Mei4 Mlf2
Mmp28 Moap1 Mogs Morn1 Mterf1b Mycl Naprt Ndst1 Nek4 Nfil3 Nherf1 Nos1ap Nox4 Npas1 Nrsn2 Ntn1 Ntn4 Nub1 Nup210 Orai2 Orai3 Osbpl2 Oxsr1 Papln Pcdha11
Pcdha3 Pcdhga7 Pex14 Pigv Pak1 Pkn3 Pld2 Plekha2 Plekhg5 Plpp2 Plxna1 Podxl Pofut4 Pomk Pou6f1 Ppfia4 Ppp2cb Ppp2r3d Rab3d Rab3ip Ramp2 Rassf7 Rem2 Retsat Rgl2
Rgs12 Rhbdl3 RP24-77E13.10 Rpl18a-ps1 Rpl7-ps7 Saraf Sc5d Scnm1 Sema4a Sh3gl3 Shld1 Skic3 Skil Slc22a6 Slc25a44 Slc32a1 Slc35f3 Slc38a5 Slc7a6os Sms-ps Snx8 Spire2 Spout1 Sptlc1 St6gal1
St8sia1 Stk24 Stk36 Stx5a Syt9 Taf1b Tatdn2 Tcea2 Tesk1 Tgfbi Tha1 Tmem109 Tmem127 Tmem150a Tmem200c Tmem203 Tmem254 Tmem59l Tmlhe Traip Trim45 Tspan18 Tspyl3 Ttc39c Tti2
Ttll11 Tubgcp2 Uqcc1 Urod Usp30 Vars2 Vat1l Vgll4 Vmac Vmn1r58 Vps13c Vps26b Vps45 Wipi1 Zc3h4 Zfp111 Zfp251 Zfp426 Zfp445 Zfp612 Zfp963 Zfyve27 Zkscan14 Zmat4 Zmym3

Down-regulated or lower (250):
1700030K09Rik, 5730409E04Rik, Abhd6, Abi3bp, Acot2, Adgrl2, Ankdd1b, Arhgap20, Arhgef26, Arid1b, Ark2c, Atad2, Atp10a, Atp2b2, Atp2b4, Atxn1, Atxn2, AW822252, B3gat2, B630019K06Rik, Bbx, Bean1, Bmp2k, Brd7, Brinp3,
Brpf1, Btbd8, Ca2, Ca5b, Cacng2, Ccar1, Cd274, Cd72, Cdc42ep3, Cdh2, Cdh7, Cdk15, Celf2, Celf4, Cers4, Cgas, Chd7, Cks2, Clip4, Coq10b, Cox7c-ps1, Cpap, Cpne1, Creb3l2, Creb5,
Crebbp, Ctbp2, Ctnnd2, Dbt, Dcaf1, Cit, Diaph3, Dido1, Dip2b, Dkc1, Dnah1, Dnah14, Dock10, Efcab14, Eif4e3, Eif4g3, Elovl6, Emsy, Epha7, Ercc5, Exph5, Fam184b, Fbxl22, Fgf9, Fgfr1,
Fhl3, Fndc10l, Foxp1, Fsbp, Ftl1-ps1, Gan, Gm10401, Gm10563, GM10801, Gm15515, Gm15793, Gm17969, Gm20537, Gm21769, Gm21988, Gm2810, Gm29610, Gm43720, Gm5586, Gm5784, Gm7384, Gm8444, Gm8624, Golga7, Golim4,
Gopc, Gpr45, Grik1, Hic2, Hmga1b, Hspa1b, Hypk, Idua, Igf1r, Inpp1, Jade1, Kansl1, Kdsr, Kif21a, Kirrel1, Kirrel3, Kit, Klf7, Kmt2a, Krit1, Larp4b, Lemd3, Lpar2, Lrp4, Lrrn1,
Map1b, Mapk1ip1l, Mapkapk3, Mau2, Pcm1, Mcm8, Met, Mia3, Mlh3, Mrpl48-ps, Mycbp2, Mycn, Myo10, Ncapd3, Ncf2, Ndufab1, Nek3, Nfia, Nhlh2, Nhsl1, Nol3, Npas3, Npffr1, Nrbf2, Nsun5,
Ntm, Nudt12, Nutf2, Ocel1, Omg, Onecut2, Ormdl2, Pcbp2, Pcdha9, Pcdhgb4, Pcnx2, Pde8b, Pdzd9, Phyhipl, Pias1, Pisd-ps2, Plch1, Pou2f2, Ppp1r12a, Ppp3ca, Prg4, Prl8a1, Prokr1, Psd3, Psme3ip1,
Ptpn12, Ptprm, Raet1d, Rapgef4, Raph1, Rbms1, Rhoq, Rnf168, Rnf44, Sag, Rpl19-ps1, Rps12-ps10, Rps27a-ps3, Rrbp1, Runx1t1, Scn8a, Sel1l, Senp6, Serinc5, Setd1b, Sgip1, Sgk3, Shisa2, Slc17a8, Slc33a2,
Slc35d3, Slc35f1, Slitrk5, Slx1b, Smad1, Smad9, Smap1, Snap25, Son, Sox9, Strn, Stxbp5l, Syn3, Taf4, Tanc2, Tceanc, Tcf4, Tenm2, Tfr2, Tiam1, Tle4, Tmem255a, Tmf1, Tmod1, Tnrc6a,
Tns3, Top1, Tram2, Trim12c, Trio, Trmt9b, Trpm7, Tshz1, Ttc32, Tubgcp6, Ulk4, Unc13d, Upf2, Wif1, Ybx3, Zbtb20, Zc3hav1l, Zdhhc20, Zfhx3, Zfp11, Zfp281, Zfp326, Zfp536, Zfp703, Sp2
